# PRDM14 KO MOUSE GSE42580 CREEDSID GENE 1714 UP

Organism: Mus musculus (genes given as human orthologs)
Source: ChEA3 benchmark signatures
Content: genes that go up after a single transcription factor is knocked out, knocked down or overexpressed (GEO study)

Genes (125):
RASSF9, MAPK4, GALR3, FGF16, LMNTD1, TULP2, PCDHB9, GPR101, HOXB13, ZFHX3, CD99, CYP2S1, SLITRK5, KRTAP3-3, ESRP1, GJA1, PIRT, GPRC5A, SLC6A4, MPEG1, FTX, ESR2, PROM1, SLC44A3, ASTN2,
LDLRAD3, TNNT1, MBNL3, TRIM67, EPHA8, LY6H, SNX24, SLC38A5, PDZRN4, UGT2A3, ADGRB2, UGDH, CD24, ARRB1, AGR3, FAM3D, PORCN, FGF20, GPR179, ENOX1, FAM221B, SERPINB2, DOK2, LEMD1, ADAMTS8,
TREH, ERAS, TLR8, IDO1, MFAP2, CST8, DNMT3L, MYO1H, ALOX12B, GATA3, IL2RG, MYB, FSCN1, RLIM, FGFBP1, TXK, BASP1, LGI4, ANG, AIRE, SNAI1, EGFL8, C1QL2, POM121L12, SPTA1,
APOC2, RNF222, F7, PGLYRP1, ARL4C, ROBO3, ANKRD55, DNMT3B, PDK1, TMEM207, POU3F2, GPR6, KLHDC8B, OC90, DMGDH, SLC1A3, CCNB3, SCTR, OPTN, PROX2, KRT35, HHIPL2, SOX11, CFH, ESX1,
LPAR4, CRYM, PRDM14, PITX2, SV2C, FLVCR2, POU5F2, NT5E, GALNT9, ISL2, IL31, NAPRT, STMN4, PI4K2B, MEIS2, FUT7, ODAD2, CCDC89, ADAMTSL2, SDSL, TRH, SGCE, NR1I3, MAML2, CD207
